# CPC001 VCAP 24H-azacyclonol-10.0

Organism: Homo sapiens
Source: Enrichr library LINCS L1000 Chem Pert
Set type: genes differentially expressed after treatment with a drug or compound
Resource: https://clue.io/

Up-regulated or higher (14):
- ADRA1A (adrenoceptor alpha 1A)
- ALDH6A1 (aldehyde dehydrogenase 6 family member A1)
- BLNK (B cell linker)
- BLOC1S1 (biogenesis of lysosomal organelles complex 1 subunit 1)
- CDC27 (cell division cycle 27)
- CDH2 (cadherin 2)
- DHRS2 (dehydrogenase/reductase 2)
- DOCK9 (dedicator of cytokinesis 9)
- EIF5B (eukaryotic translation initiation factor 5B)
- FMO2 (flavin containing dimethylaniline monoxygenase 2)
- FUBP1 (far upstream element binding protein 1)
- HACD3 (3-hydroxyacyl-CoA dehydratase 3)
- HESX1 (HESX homeobox 1)
- MNAT1 (MNAT1 component of CDK activating kinase)

Down-regulated or lower (17):
ARHGAP19 ATP6V0E1 COPS7B FAM149B1 FRMPD4 IFT122 L1CAM MVB12B MYCBP2 NPDC1 NRXN2 PPAN PRPF18 RPA1 RREB1 TLE6 WASHC3
